Gene set: Irinotecan (hydrochloride)_SW 900
Species: Homo sapiens
Database: Harmonizome dataset Tahoe Therapeutics Tahoe 100M Perturbation Atlas
Description: Irinotecan (hydrochloride) perturbation in SW 900 cell line (Tahoe Therapeutics)
Set type: drug perturbation
Association: gene-drug perturbation associations by differential expression of gene following drug perturbation
Measurement: gene expression by RNA-seq

Increased expression (100):
- NAMPT (nicotinamide phosphoribosyltransferase)
- TRIO (trio Rho guanine nucleotide exchange factor)
- STC2 (stanniocalcin 2)
- CD109 (CD109 molecule)
- NPM1 (nucleophosmin 1)
- PRRC2C (proline rich coiled-coil 2C)
- P4HA1 (prolyl 4-hydroxylase subunit alpha 1)
- B2M (beta-2-microglobulin)
- MYH9 (myosin heavy chain 9)
- HLA-B (major histocompatibility complex, class I, B)
- FAM13A (family with sequence similarity 13 member A)
- P4HB (prolyl 4-hydroxylase subunit beta)
- SFTPA2 (surfactant protein A2)
- SRRM2 (serine/arginine repetitive matrix 2)
- RNF145 (ring finger protein 145)
- GRB10 (growth factor receptor bound protein 10)
- OGA (O-GlcNAcase)
- NUCKS1 (nuclear casein kinase and cyclin dependent kinase substrate 1)
- TPM3 (tropomyosin 3)
- HNRNPU (heterogeneous nuclear ribonucleoprotein U)
- APLP2 (amyloid beta precursor like protein 2)
- ZNF292 (zinc finger protein 292)
- WAC (WW domain containing adaptor with coiled-coil)
- HLA-A (major histocompatibility complex, class I, A)
- PTK2 (protein tyrosine kinase 2)
- ANKRD11 (ankyrin repeat domain 11)
- HDGF (heparin binding growth factor)
- SPTBN1 (spectrin beta, non-erythrocytic 1)
- TXNIP (thioredoxin interacting protein)
- RICTOR (RPTOR independent companion of MTOR complex 2)
- HELZ (helicase with zinc finger)
- PKM (pyruvate kinase M1/2)
- GOLGA4 (golgin A4)
- RBPJ (recombination signal binding protein for immunoglobulin kappa J region)
- EIF1 (eukaryotic translation initiation factor 1)
- MGAT5 (alpha-1,6-mannosylglycoprotein 6-beta-N-acetylglucosaminyltransferase)
- PNISR (PNN interacting serine and arginine rich protein)
- TMSB4X (thymosin beta 4 X-linked)
- YME1L1 (YME1 like 1 ATPase)
- VEGFA (vascular endothelial growth factor A)
- SUPT5H (SPT5 homolog, DSIF elongation factor subunit)
- RPS6 (ribosomal protein S6)
- DENND5B (DENN domain containing 5B)
- LIMCH1 (LIM and calponin homology domains 1)
- SLC5A3 (solute carrier family 5 member 3)
- INSIG2 (insulin induced gene 2)
- TPI1 (triosephosphate isomerase 1)
- PTMA (prothymosin alpha)
- PABPC1 (poly(A) binding protein cytoplasmic 1)
- KMT2C (lysine methyltransferase 2C)
- HSP90AB1 (heat shock protein 90 alpha family class B member 1)
- SEC23A (SEC23 homolog A, COPII component)
- PGK1 (phosphoglycerate kinase 1)
- HSPA8 (heat shock protein family A (Hsp70) member 8)
- XPO1 (exportin 1)
- LUC7L3 (LUC7 like 3 pre-mRNA splicing factor)
- POLR2A (RNA polymerase II subunit A)
- BNIP3 (BCL2 interacting protein 3)
- UBR5 (ubiquitin protein ligase E3 component n-recognin 5)
- APP (amyloid beta precursor protein)
- COPA (coat protein complex I subunit alpha)
- ARHGEF12 (Rho guanine nucleotide exchange factor 12)
- RPS12 (ribosomal protein S12)
- CTBP2 (C-terminal binding protein 2)
- TENT2 (terminal nucleotidyltransferase 2)
- HNRNPA1 (heterogeneous nuclear ribonucleoprotein A1)
- GPRC5A (G protein-coupled receptor class C group 5 member A)
- ESYT2 (extended synaptotagmin 2)
- RBM39 (RNA binding motif protein 39)
- SUCO (SUN domain containing ossification factor)
- WDR45B (WD repeat domain 45B)
- PPP2R2A (protein phosphatase 2 regulatory subunit Balpha)
- SMYD3 (SET and MYND domain containing 3)
- RBM33 (RNA binding motif protein 33)
- UBA6 (ubiquitin like modifier activating enzyme 6)
- EPS8 (EGFR pathway substrate 8, signaling adaptor)
- SCD (stearoyl-CoA desaturase)
- KTN1 (kinectin 1)
- SETD5 (SET domain containing 5)
- PDIA6 (protein disulfide isomerase family A member 6)
- BCLAF1 (BCL2 associated transcription factor 1)
- SRPK2 (SRSF protein kinase 2)
- YWHAZ (tyrosine 3-monooxygenase/tryptophan 5-monooxygenase activation protein zeta)
- HNRNPA2B1 (heterogeneous nuclear ribonucleoprotein A2/B1)
- GNPDA1 (glucosamine-6-phosphate deaminase 1)
- TMED9 (transmembrane p24 trafficking protein 9)
- DSTN (destrin, actin depolymerizing factor)
- AP2B1 (adaptor related protein complex 2 subunit beta 1)
- NAP1L1 (nucleosome assembly protein 1 like 1)
- NOP58 (NOP58 ribonucleoprotein)
- LOC112694756 (uncharaterized LOC112694756)
- PPP1R15A (protein phosphatase 1 regulatory subunit 15A)
- TPD52 (tumor protein D52)
- WDR43 (WD repeat domain 43)
- HIVEP2 (HIVEP zinc finger 2)
- FOXJ3 (forkhead box J3)
- ADAM9 (ADAM metallopeptidase domain 9)
- RPS3 (ribosomal protein S3)
- LIFR (LIF receptor subunit alpha)
- TNIP1 (TNFAIP3 interacting protein 1)

Decreased expression (100):
- GAPDH (glyceraldehyde-3-phosphate dehydrogenase)
- PTGS2 (prostaglandin-endoperoxide synthase 2)
- HSPA5 (heat shock protein family A (Hsp70) member 5)
- EXT1 (exostosin glycosyltransferase 1)
- VCL (vinculin)
- ITGA2 (integrin subunit alpha 2)
- HMGA2 (high mobility group AT-hook 2)
- OSMR (oncostatin M receptor)
- ITGA1 (integrin subunit alpha 1)
- ATP2B1 (ATPase plasma membrane Ca2+ transporting 1)
- HSP90B1 (heat shock protein 90 beta family member 1)
- MT2A (metallothionein 2A)
- ASPH (aspartate beta-hydroxylase)
- FTH1 (ferritin heavy chain 1)
- NTN4 (netrin 4)
- TFPI (tissue factor pathway inhibitor)
- IER3 (immediate early response 3)
- PHLDA1 (pleckstrin homology like domain family A member 1)
- RAB31 (RAB31, member RAS oncogene family)
- NCOA7 (nuclear receptor coactivator 7)
- TBC1D8 (TBC1 domain family member 8)
- FTL (ferritin light chain)
- HIF1A (hypoxia inducible factor 1 subunit alpha)
- NRP1 (neuropilin 1)
- ABCA1 (ATP binding cassette subfamily A member 1)
- DCBLD2 (discoidin, CUB and LCCL domain containing 2)
- KSR1 (kinase suppressor of ras 1)
- NRIP1 (nuclear receptor interacting protein 1)
- HS2ST1 (heparan sulfate 2-O-sulfotransferase 1)
- PALLD (palladin, cytoskeletal associated protein)
- PITPNC1 (phosphatidylinositol transfer protein cytoplasmic 1)
- FHL2 (four and a half LIM domains 2)
- ZSWIM6 (zinc finger SWIM-type containing 6)
- ERRFI1 (ERBB receptor feedback inhibitor 1)
- INTS6 (integrator complex subunit 6)
- EGR1 (early growth response 1)
- PELO (pelota mRNA surveillance and ribosome rescue factor)
- IL6ST (interleukin 6 cytokine family signal transducer)
- NR3C1 (nuclear receptor subfamily 3 group C member 1)
- CYP1B1 (cytochrome P450 family 1 subfamily B member 1)
- IFI16 (interferon gamma inducible protein 16)
- ELL2 (elongation factor for RNA polymerase II 2)
- PDLIM5 (PDZ and LIM domain 5)
- ERN1 (endoplasmic reticulum to nucleus signaling 1)
- NDRG1 (N-myc downstream regulated 1)
- CDH11 (cadherin 11)
- SVIL (supervillin)
- NPC1 (NPC intracellular cholesterol transporter 1)
- WWTR1 (WW domain containing transcription regulator 1)
- ZNF644 (zinc finger protein 644)
- ANKRD28 (ankyrin repeat domain 28)
- FNDC3A (fibronectin type III domain containing 3A)
- MYO1E (myosin IE)
- CXCL8 (C-X-C motif chemokine ligand 8)
- LRRC23 (leucine rich repeat containing 23)
- CD55 (CD55 molecule (Cromer blood group))
- LTBP1 (latent transforming growth factor beta binding protein 1)
- ANKHD1 (ankyrin repeat and KH domain containing 1)
- PNRC1 (proline rich nuclear receptor coactivator 1)
- TSC22D1 (TSC22 domain family member 1)
- SEMA3A (semaphorin 3A)
- ARHGAP5 (Rho GTPase activating protein 5)
- TNNC1 (troponin C1, slow skeletal and cardiac type)
- BLZF1 (basic leucine zipper nuclear factor 1)
- GLIS3 (GLIS family zinc finger 3)
- THBS1 (thrombospondin 1)
- GOLGB1 (golgin B1)
- CD44 (CD44 molecule (IN blood group))
- CRK (CRK proto-oncogene, adaptor protein)
- TGFA (transforming growth factor alpha)
- SP100 (SP100 nuclear body protein)
- KLF7 (KLF transcription factor 7)
- CLIP2 (CAP-Gly domain containing linker protein 2)
- RPS24 (ribosomal protein S24)
- CALM1 (calmodulin 1)
- TOP1 (DNA topoisomerase I)
- HMGA1 (high mobility group AT-hook 1)
- SSR2 (signal sequence receptor subunit 2)
- LOXL2 (lysyl oxidase like 2)
- VIM (vimentin)
- TMEM263 (transmembrane protein 263)
- VCAN (versican)
- GLCCI1 (glucocorticoid induced 1)
- RPLP1 (ribosomal protein lateral stalk subunit P1)
- TMCC3 (transmembrane and coiled-coil domain family 3)
- TFPI2 (tissue factor pathway inhibitor 2)
- FAM20C (FAM20C golgi associated secretory pathway kinase)
- RFFL (ring finger and FYVE like domain containing E3 ubiquitin protein ligase)
- GLIPR1 (GLI pathogenesis related 1)
- SLC25A51 (solute carrier family 25 member 51)
- ARF1 (ARF GTPase 1)
- LOX (lysyl oxidase)
- CHST15 (carbohydrate sulfotransferase 15)
- LTN1 (listerin E3 ubiquitin protein ligase 1)
- ACTN1 (actinin alpha 1)
- PTPRD (protein tyrosine phosphatase receptor type D)
- NXN (nucleoredoxin)
- RBPMS (RNA binding protein, mRNA processing factor)
- NABP1 (nucleic acid binding protein 1)
- IRF2BP2 (interferon regulatory factor 2 binding protein 2)
